Organism: Homo sapiens
Source: Enrichr library L1000 Kinase and GPCR Perturbations
Set type: genes differentially expressed after knockdown, knockout, mutation or overexpression of the named gene
Resource: https://clue.io/

Up-regulated or higher (300):
ACHE, ACOT8, ACVR1B, ADAM22, ADAM30, ADAMTS13, ADAMTSL2, ADCYAP1R1, ADGRB2, ALX3, AMBRA1, APOOL, AQR, ARHGAP1, ARHGEF15, ARSF, ASIC2, ATF7, ATG4B, AVP, AVPR1B, BCL2L13, BICRA, BNC1, BTK,
BTN2A2, BTN2A3P, C1orf159, C5AR2, C6orf47, CACNA1G, CACNA1H, CAPN11, CASK, CBX8, CDH20, CDH9, CDK10, CDK13, CDK20, CDK5R1, CDON, CDX2, CDYL, CELF1, CELF3, CEP250, CHRNA6, CHRND, CIITA,
CNGB1, COQ7, CPLANE2, CPT2, CROCCP3, CRTC1, CTIF, DFFA, DFFB, DGCR2, DGCR8, DHX16, DHX34, DNM2, DRD2, DRD3, DRD4, EDRF1, EFR3B, EGF, EIF4EBP2, EMX1, ENGASE, ENOX2, EPM2A,
ETV3, EXOC7, FAM153A, FAM182B, FAM66D, FANCF, FAS, FBXL18, FBXO38, FLJ11710, FLJ13224, FLJ20712, FN3K, FOXD3, FRMD8, GAB1, GAL3ST4, GBX1, GIPR, GJC2, GNB5, GON4L, GPD2, GPR135, GPR173,
GPR4, GPR50, GRIN1, GRIP1, GSTT4, GTPBP1, GUCY2D, HAPLN2, HARS2, HCG4B, HCG9, HCN4, HESX1, HEYL, HIBCH, HIC1, HIF1AN, HLA-DMA, HOXB8, HPS6, HS6ST1, HSPA4, IKBKB, INHA, INSL3,
INTS14, INTS15, INTS3, IRS4, JAK3, KAT2A, KCNA1, KCNB2, KCNC1, KCNH4, KCNJ14, KCNJ4, KIF17, KISS1, KLHL35, KRTAP1-3, LETM1, LIMK1, LINC01711, LOC100129648, LOC100130741, LOC100506571, LOC145678, LOC441601, LPAR4,
LRRN2, LYN, LYZL6, LZTS1, MADD, MAGEC3, MAMLD1, MAPK11, MARK2, MARK4, MAU2, MCF2, MCHR1, MED14, MEGF8, MGAT3, MIER2, MLN, MOB1A, MOCS3, MRPL44, MTHFSD, MTNR1A, MTOR, MTRF1,
NAA40, NDOR1, NDUFS3, NEU3, NEUROD2, NFKB2, NLGN3, NOS1, NTN3, NUP153, NYX, ORC4, OSBPL7, OTOF, P2RX2, P2RX6, PAF1, PDE4C, PDGFB, PDIA2, PDPK1, PDPN, PDYN, PGK2, PHKG1,
PIGN, PIK3R3, PIWIL2, PKDREJ, PLA2G5, PLAGL2, PLP2, POLR1C, POM121L2, PPAN, PPP1R37, PRDM13, PRKCG, PRRG3, PSG1, PSG7, PSKH1, PTCH2, PTGS2, PTPN1, PVT1, RAB40AL, RB1, RBM12, RBM12B-AS1,
RBMXL2, RBPJL, RUNX1, S1PR5, SAA3P, SAFB, SBF1, SCTR, SHCBP1L, SIN3B, SIPA1L3, SIRT4, SIX5, SLC22A17, SLC25A14, SLC25A46, SLC30A5, SLC5A2, SLC6A9, SLC7A4, SMAD5-AS1, SMNDC1, SNRNP70, SOCS1, SOX18,
SPACA9, SPAG11A, SPTBN4, ST20, STMN3, SUPT7L, TAC3, TAF4B, TAF6L, TBCCD1, TBX1, TEX13A, TFDP3, TFIP11, TGFB3, THRA, THRB, TMEM70, TMEM94, TNR, TP73, TRIM46, TRMT44, TRPC3, TRPC7,
TRPV5, TSC22D3, TSNAXIP1, TSPY1, TSSK1B, TULP1, URB1, VPS33A, VWA7, VWA8, WDTC1, ZC3H7B, ZFP64, ZNF142, ZNF322P1, ZNF324B, ZNF335, ZNF337, ZNF391, ZNF460, ZNF609, ZNF614, ZNF79, ZSWIM1, ZZEF1

Down-regulated or lower (300):
STMN1, RPSA, OR7A10, PRG3, IFNA8, MAGEB3, SRP72, ATXN7L1, ITGB1BP1, BLTP3B, PLD2, S100A4, TAFAZZIN, BCO1, RARS2, KIR2DL4, YLPM1, TEX12, ZNF821, ANP32E, RPS27, VAX2, PES1, MORC1, KHDRBS1,
TUBB7P, OPRM1, SNX6, OR2F2, LOC100505960, EXOG, MAP2K2, GARNL3, MATN3, FAM13C, HIRIP3, ATPAF2, RAE1, S100A5, ZNF442, LOC100287387, RPL27, USP53, CHRNA10, TADA3, SOX30, PRKCA, RFPL1, SNW1, COPE,
CEP112, GP6, RAD51B, PTPRJ, H2BC11, BUB1, RNASEH1, RPS29, CMKLR2, POP4, BNIP3, ZNF280A, PGP, CCDC144A, SGF29, WDR62, SLC4A10, POU3F4, PRKACA, LTBR, LOC1720, EIF4E2, GNAT2, TAAR3P, ZNF3,
H4C13, SPO11, MLNR, HOXD12, GUCY1B2, OR10C1, MRPS14, BLVRA, KNL1, PIGO, TRD, NDUFB7, RPL21, NRF1, RPL34, RPL19, RECQL5, HNRNPA3P1, DMP1, NKX6-1, FOXP3, ZC2HC1C, MGC13053, CDY1, PCDH11Y,
PFDN6, MMP27, TRPC5, LMAN2, TUBB1, SIGLEC7, CCN2, TNK1, GFER, TMCO1, ZNF355P, MGC4859, CNOT9, RPS6, COL19A1, PPM1G, NFX1, SLC6A20, CDC14A, SS18L2, ADRA1B, SQSTM1, LILRA3, OR2W1, KIAA1654,
RPS16, SPRYD7, PLCB2, SGPL1, CAPN7, OR11A1, MTPAP, IL17RC, TMEM238L, XYLB, ZNF613, SLC30A4, RRP8, BPESC1, ANKRD36BP2, MED8, PCDHA2, KDELR2, SMAD9, ABCC9, B2M, CDK19, PURG, SETD2, SCN9A,
NPM1, FGF18, AP4S1, LCAT, SLC2A11, TRMO, RPLP0, RSU1, COMMD4, PAFAH1B3, TBL1Y, RPL24, IL5RA, CADPS, MMP20, THOC5, LILRB3, SARS2, MATN1, EXOSC2, TJP1, SIRPB1, AMELY, AAAS, PTTG3P,
DUS4L, KIR2DS2, ARF5, POU4F2, MEPE, PSMC1, PCDHA9, FZR1, ZKSCAN5, DDI2, LOC100127886, DDX28, ZBTB14, TREX1, RASAL2, ANXA2P1, NAGLU, SSTR5, RIF1, USP5, ZCCHC4, EXOC6B, HOXA10, IQCH, ZMYM5,
NIN, PKN1, ANXA2P3, AZGP1P1, CCDC134, LILRP2, EVPL, EDA, GPR45, HLA-DRB4, AKIRIN2-AS1, AIMP1, KMT2A, MLH3, ZNF81, CLTA, PCDHA5, AMELX, ZNF174, CD68, H4C1, AVPR1A, DTNB, BTF3P11, LOC257152,
MASP1, USH2A, KLHL36, WNT16, LRTM1, EMC9, FBXO4, NUP54, AGBL3, CAMKK2, IKZF4, TRPC4, OCLM, SMIM2, CLCA3P, CT55, LOC51145, ATP6V0A1, ITGB1, DNAJC8, MRPS11, THPO, FOXL1, TOP3A, CHRNB3,
BTBD7, TIMP1, PDC, OR6A2, SVEP1, RPL29, ZSCAN12, RPLP1, EVI5, CABP5, PCYT1B, PPEF2, CERNA1, MTMR14, ZNF480, KIR2DL1, RPS13, RPL12, RPS12, PTGFR, PTPA, HFE, SNTG2, MAGEB4, RNLS,
DMC1, EEF1G, IFNA1, H4C6, ANKRD1, CPLX2, PCDHB17P, OR2J3, SHMT1, IFNA2, GRIK2, KIF24, ATG101, GDF15, SLCO5A1, ZNF674, EFCAB11, ID2B, GDNF, FSHR, LINC01587, VPS28, DNTTIP2, ZMYM6, GLRA3

Gene list: EIF2AK2 knockdown 96h HEPG2
